Organism: Homo sapiens
Source: Harmonizome dataset Tahoe Therapeutics Tahoe 100M Perturbation Atlas
Set type: drug perturbation
Association: gene-drug perturbation associations by differential expression of gene following drug perturbation
Measurement: gene expression by RNA-seq

Increased expression (100):
AKAP12, HSP90AB1, YBX3, THSD4, HSP90AA1, GRAMD1B, HNRNPA2B1, EIF4G3, ITPR2, HSPA1A, EIF2AK2, KTN1, PRKDC, HERC4, DNAJA1, KPNA4, IMMP2L, PDE4D, ERRFI1, TXNRD1, MTHFD1L, HIVEP2, ERC1, RIMS2, ITGB1,
DOCK5, EXOC4, OSMR, ITGA2, TPM3, WWOX, FMNL2, ZSWIM6, ATP11A, SYNE2, ZCCHC7, PITPNC1, MCL1, SFPQ, PDE10A, HNRNPU, DNAJC5, MDGA2, PDLIM5, ATP1B3, LOC102724023, FAF1, NHS, PARP14, SEMA3C,
FNDC3B, IGF2BP3, MACF1, HSPA1B, SVIL, RAB7A, AGAP1, ATXN1, CDK17, FOS, IGF1R, PRKCE, DST, NIPBL, VCL, EXT1, TAS2R14, JMJD1C, TIAM1, RERE, RABGAP1L, PRH1, ELL2, TRIP12, HSPD1,
CSGALNACT1, PHLDB2, PYGL, HNRNPM, ASAP1, HSPH1, SLC4A7, GOLGB1, YAP1, ANO6, GPHN, HOMER1, IL6ST, TPM4, DSPP, AEBP2, MYH9, KCNQ5, MAP3K20, R3HDM2, SERBP1, ARIH1, SHANK2, DDX5, RAD51B

Decreased expression (100):
- GAPDH (glyceraldehyde-3-phosphate dehydrogenase)
- PTMA (prothymosin alpha)
- HSPA5 (heat shock protein family A (Hsp70) member 5)
- RPS29 (ribosomal protein S29)
- RPL37A (ribosomal protein L37a)
- TMSB10 (thymosin beta 10)
- RPS3 (ribosomal protein S3)
- MT2A (metallothionein 2A)
- RPS15 (ribosomal protein S15)
- RPL37 (ribosomal protein L37)
- RPS19 (ribosomal protein S19)
- TPT1 (tumor protein, translationally-controlled 1)
- RPLP2 (ribosomal protein lateral stalk subunit P2)
- RPS21 (ribosomal protein S21)
- RPL36 (ribosomal protein L36)
- RPS27 (ribosomal protein S27)
- WSB1 (WD repeat and SOCS box containing 1)
- RPL26 (ribosomal protein L26)
- RPS10 (ribosomal protein S10)
- RPS8 (ribosomal protein S8)
- RPL35A (ribosomal protein L35a)
- MYL12B (myosin light chain 12B)
- EIF1 (eukaryotic translation initiation factor 1)
- RPS27A (ribosomal protein S27a)
- RPL31 (ribosomal protein L31)
- RPL38 (ribosomal protein L38)
- RPS23 (ribosomal protein S23)
- VIM (vimentin)
- FTL (ferritin light chain)
- KDM3A (lysine demethylase 3A)
- RPL32 (ribosomal protein L32)
- GNAS (GNAS complex locus)
- RPL12 (ribosomal protein L12)
- RPL19 (ribosomal protein L19)
- RPL34 (ribosomal protein L34)
- RPL9 (ribosomal protein L9)
- RPS17 (ribosomal protein S17)
- MYL12A (myosin light chain 12A)
- RPS25 (ribosomal protein S25)
- RPL8 (ribosomal protein L8)
- RPL13A (ribosomal protein L13a)
- EGR1 (early growth response 1)
- RPS14 (ribosomal protein S14)
- RPLP1 (ribosomal protein lateral stalk subunit P1)
- RPL23 (ribosomal protein L23)
- ATP5F1B (ATP synthase F1 subunit beta)
- RPS6 (ribosomal protein S6)
- RPS16 (ribosomal protein S16)
- GOLGA4 (golgin A4)
- RPL28 (ribosomal protein L28)
- RPL5 (ribosomal protein L5)
- ZFR (zinc finger RNA binding protein)
- POLR2A (RNA polymerase II subunit A)
- RPS13 (ribosomal protein S13)
- PPFIA1 (PPFI scaffold protein A1)
- ZNF292 (zinc finger protein 292)
- CAPZA1 (capping actin protein of muscle Z-line subunit alpha 1)
- HMGA1 (high mobility group AT-hook 1)
- GSTP1 (glutathione S-transferase pi 1)
- HSP90B1 (heat shock protein 90 beta family member 1)
- PHIP (PHIP subunit of CUL4-Ring ligase complex)
- MON2 (MON2 regulator of endosome-to-Golgi trafficking)
- TOP2A (DNA topoisomerase II alpha)
- RPL11 (ribosomal protein L11)
- H1-0 (H1.0 linker histone)
- SLC25A3 (solute carrier family 25 member 3)
- TRPC4AP (transient receptor potential cation channel subfamily C member 4 associated protein)
- WASF2 (WASP family member 2)
- RPL36A (ribosomal protein L36a)
- RACK1 (receptor for activated C kinase 1)
- MAP3K2 (mitogen-activated protein kinase kinase kinase 2)
- RPL10A (ribosomal protein L10a)
- RPS11 (ribosomal protein S11)
- VDAC1 (voltage dependent anion channel 1)
- OGA (O-GlcNAcase)
- TMEM165 (transmembrane protein 165)
- SLC25A5 (solute carrier family 25 member 5)
- ARL6IP1 (ARL6 interacting reticulophagy regulator 1)
- FSCN1 (fascin actin-bundling protein 1)
- RPL7A (ribosomal protein L7a)
- SINHCAF (SIN3-HDAC complex associated factor)
- MARCHF6 (membrane associated ring-CH-type finger 6)
- NDUFA1 (NADH:ubiquinone oxidoreductase subunit A1)
- IGF2 (insulin like growth factor 2)
- CBFA2T2 (CBFA2/RUNX1 partner transcriptional co-repressor 2)
- UQCRH (ubiquinol-cytochrome c reductase hinge protein)
- COX4I1 (cytochrome c oxidase subunit 4I1)
- TRMT112 (tRNA methyltransferase activator subunit 11-2)
- S100A9 (S100 calcium binding protein A9)
- PDCD5 (programmed cell death 5)
- GFPT1 (glutamine--fructose-6-phosphate transaminase 1)
- RPL27 (ribosomal protein L27)
- PPDPF (pancreatic progenitor cell differentiation and proliferation factor)
- WDR45B (WD repeat domain 45B)
- ZNF217 (zinc finger protein 217)
- RPL15 (ribosomal protein L15)
- LAMTOR5 (late endosomal/lysosomal adaptor, MAPK and MTOR activator 5)
- RPL35 (ribosomal protein L35)
- NDRG1 (N-myc downstream regulated 1)
- RPS24 (ribosomal protein S24)

Gene set: Pimitespib_NCI-H23
Pimitespib perturbation in NCI-H23 cell line (Tahoe Therapeutics)
